Organism: Homo sapiens
Source: Enrichr library Old CMAP
Set type: genes differentially expressed after treatment with a drug or compound
Resource: http://www.broadinstitute.org/cmap/

Up-regulated or higher (100):
- NDRG1 (N-myc downstream regulated 1)
- FBRS (fibrosin)
- FOSL2 (FOS like 2, AP-1 transcription factor subunit)
- E2F3 (E2F transcription factor 3)
- SAT1 (spermidine/spermine N1-acetyltransferase 1)
- PDLIM5 (PDZ and LIM domain 5)
- TRIB3 (tribbles pseudokinase 3)
- CRELD2 (CRELD disulfide isomerase 2)
- INSIG1 (insulin induced gene 1)
- PRR5 (proline rich 5)
- HERPUD1 (homocysteine inducible ER protein with ubiquitin like domain 1)
- ABL2 (ABL proto-oncogene 2, non-receptor tyrosine kinase)
- RGS4 (regulator of G protein signaling 4)
- APBB2 (amyloid beta precursor protein binding family B member 2)
- DNAJB9 (DnaJ heat shock protein family (Hsp40) member B9)
- CTH (cystathionine gamma-lyase)
- HSPA5 (heat shock protein family A (Hsp70) member 5)
- TCN2 (transcobalamin 2)
- DUSP5 (dual specificity phosphatase 5)
- PIM1 (Pim-1 proto-oncogene, serine/threonine kinase)
- HAAO (3-hydroxyanthranilate 3,4-dioxygenase)
- GPR107 (G protein-coupled receptor 107)
- PPP1R15A (protein phosphatase 1 regulatory subunit 15A)
- CSNK1E (casein kinase 1 epsilon)
- ZNF165 (zinc finger protein 165)
- DDIT3 (DNA damage inducible transcript 3)
- CBLB (Cbl proto-oncogene B)
- DUSP1 (dual specificity phosphatase 1)
- WIPI1 (WD repeat domain, phosphoinositide interacting 1)
- DDIT4 (DNA damage inducible transcript 4)
- FST (follistatin)
- BCL2L14 (BCL2 like 14)
- PNRC1 (proline rich nuclear receptor coactivator 1)
- ABCG4 (ATP binding cassette subfamily G member 4)
- AGR2 (anterior gradient 2, protein disulphide isomerase family member)
- ITGA2 (integrin subunit alpha 2)
- CLDN14 (claudin 14)
- DNAJC3 (DnaJ heat shock protein family (Hsp40) member C3)
- APOM (apolipoprotein M)
- SEL1L (SEL1L adaptor subunit of SYVN1 ubiquitin ligase)
- HSP90B1 (heat shock protein 90 beta family member 1)
- PJA2 (praja ring finger ubiquitin ligase 2)
- TMEM156 (transmembrane protein 156)
- ERCC4 (ERCC excision repair 4, endonuclease catalytic subunit)
- CXCL8 (C-X-C motif chemokine ligand 8)
- IL24 (interleukin 24)
- PMAIP1 (phorbol-12-myristate-13-acetate-induced protein 1)
- KCNK1 (potassium two pore domain channel subfamily K member 1)
- ZBTB20 (zinc finger and BTB domain containing 20)
- PTPRR (protein tyrosine phosphatase receptor type R)
- HYOU1 (hypoxia up-regulated 1)
- SLC7A11 (solute carrier family 7 member 11)
- NPC1 (NPC intracellular cholesterol transporter 1)
- BMPR1A (bone morphogenetic protein receptor type 1A)
- SAMD4A (sterile alpha motif domain containing 4A)
- IL11 (interleukin 11)
- CREBZF (CREB/ATF bZIP transcription factor)
- C2CD2L (C2CD2 like)
- MANF (mesencephalic astrocyte derived neurotrophic factor)
- CDKN1A (cyclin dependent kinase inhibitor 1A)
- SPATA2 (spermatogenesis associated 2)
- SLC2A6 (solute carrier family 2 member 6)
- NUPR1 (nuclear protein 1, transcriptional regulator)
- SLC67A1-AS (SLC67A1 antisense RNA)
- PTGS2 (prostaglandin-endoperoxide synthase 2)
- STC1 (stanniocalcin 1)
- ENSA (endosulfine alpha)
- ARHGEF2 (Rho/Rac guanine nucleotide exchange factor 2)
- NPPA (natriuretic peptide A)
- PDIA4 (protein disulfide isomerase family A member 4)
- ARPP19 (cAMP regulated phosphoprotein 19)
- ASNS (asparagine synthetase (glutamine-hydrolyzing))
- SDF2L1 (stromal cell derived factor 2 like 1)
- ZNF804A (zinc finger protein 804A)
- CEBPG (CCAAT enhancer binding protein gamma)
- TNFRSF10B (TNF receptor superfamily member 10b)
- CD55 (CD55 molecule (Cromer blood group))
- TMEM50B (transmembrane protein 50B)
- KLF5 (KLF transcription factor 5)
- ETS2 (ETS proto-oncogene 2, transcription factor)
- IL6 (interleukin 6)
- IGHG1 (immunoglobulin heavy constant gamma 1 (G1m marker))
- CDC6 (cell division cycle 6)
- MARK4 (microtubule affinity regulating kinase 4)
- CXCL3 (C-X-C motif chemokine ligand 3)
- CCNG2 (cyclin G2)
- TNFRSF25 (TNF receptor superfamily member 25)
- GABARAPL1 (GABA type A receptor associated protein like 1)
- MINDY1 (MINDY lysine 48 deubiquitinase 1)
- TRIM29 (tripartite motif containing 29)
- TCF7L2 (transcription factor 7 like 2)
- CYP2C9 (cytochrome P450 family 2 subfamily C member 9)
- CHAC1 (ChaC glutathione specific gamma-glutamylcyclotransferase 1)
- CLTA (clathrin light chain A)
- FICD (FIC domain protein adenylyltransferase)
- CXCL2 (C-X-C motif chemokine ligand 2)
- CRELD1 (CRELD disulfide isomerase 1)
- INHBA (inhibin subunit beta A)
- PHLPP1 (PH domain and leucine rich repeat protein phosphatase 1)
- CDC42EP1 (CDC42 effector protein 1)

Down-regulated or lower (100):
- ADORA2B (adenosine A2b receptor)
- AGL (amylo-alpha-1,6-glucosidase and 4-alpha-glucanotransferase)
- ANKRD46 (ankyrin repeat domain 46)
- ARMC6 (armadillo repeat containing 6)
- ATAT1 (alpha tubulin acetyltransferase 1)
- BHLHE41 (basic helix-loop-helix family member e41)
- CD151 (CD151 molecule (Raph blood group))
- CEP85 (centrosomal protein 85)
- CLPB (ClpB family mitochondrial disaggregase)
- COMMD8 (COMM domain containing 8)
- CPOX (coproporphyrinogen oxidase)
- DBF4 (DBF4-CDC7 kinase regulatory subunit)
- DESI1 (desumoylating isopeptidase 1)
- DNMT3B (DNA methyltransferase 3 beta)
- DONSON (DNA replication fork stabilization factor DONSON)
- E2F8 (E2F transcription factor 8)
- EIF2AK2 (eukaryotic translation initiation factor 2 alpha kinase 2)
- ESRP2 (epithelial splicing regulatory protein 2)
- FAM114A2 (family with sequence similarity 114 member A2)
- FAM8A1 (family with sequence similarity 8 member A1)
- FAR2 (fatty acyl-CoA reductase 2)
- FBXW4 (F-box and WD repeat domain containing 4)
- FKTN (fukutin)
- GOLGA8B (golgin A8 family member B)
- GOT2 (glutamic-oxaloacetic transaminase 2)
- GSTZ1 (glutathione S-transferase zeta 1)
- H2BC9 (H2B clustered histone 9)
- HERC2 (HECT and RLD domain containing E3 ubiquitin protein ligase 2)
- HS3ST3A1 (heparan sulfate-glucosamine 3-sulfotransferase 3A1)
- HSPA4L (heat shock protein family A (Hsp70) member 4 like)
- ID3 (inhibitor of DNA binding 3)
- IFIT1 (interferon induced protein with tetratricopeptide repeats 1)
- INF2 (inverted formin 2)
- KIAA0753 (KIAA0753)
- KIF18A (kinesin family member 18A)
- KIF23 (kinesin family member 23)
- KRT34 (keratin 34)
- LACTB2 (lactamase beta 2)
- LGMN (legumain)
- LMNB1 (lamin B1)
- LRRC8D (leucine rich repeat containing 8 VRAC subunit D)
- LTBR (lymphotoxin beta receptor)
- LZTR1 (leucine zipper like post translational regulator 1)
- METTL22 (methyltransferase 22, Kin17 lysine)
- MLST8 (MTOR associated protein MLST8)
- MOB3B (MOB kinase activator 3B)
- MORC4 (MORC family CW-type zinc finger 4)
- MRPL16 (mitochondrial ribosomal protein L16)
- MTERF3 (mitochondrial transcription termination factor 3)
- NDUFAF4 (NADH:ubiquinone oxidoreductase complex assembly factor 4)
- NIPA2 (NIPA magnesium transporter 2)
- NMD3 (NMD3 ribosome export adaptor)
- NOL6 (nucleolar protein 6)
- NUP133 (nucleoporin 133)
- ORC2 (origin recognition complex subunit 2)
- PADI1 (peptidyl arginine deiminase 1)
- PAK1IP1 (PAK1 interacting protein 1)
- PES1 (pescadillo ribosomal biogenesis factor 1)
- PEX12 (peroxisomal biogenesis factor 12)
- PLCD1 (phospholipase C delta 1)
- POLR1E (RNA polymerase I subunit E)
- PPAN (peter pan homolog)
- PPP1CC (protein phosphatase 1 catalytic subunit gamma)
- PPT1 (palmitoyl-protein thioesterase 1)
- PRPF3 (pre-mRNA processing factor 3)
- PYCR3 (pyrroline-5-carboxylate reductase 3)
- RBM14 (RNA binding motif protein 14)
- REV3L (REV3 like, DNA directed polymerase zeta catalytic subunit)
- RIDA (reactive intermediate imine deaminase A)
- RIOX1 (ribosomal oxygenase 1)
- RLIG1 (RNA 5'-phosphate and 3'-OH ligase 1)
- RPE (ribulose-5-phosphate-3-epimerase)
- RPL23AP32 (ribosomal protein L23a pseudogene 32)
- SLC25A13 (solute carrier family 25 member 13)
- SLC35E3 (solute carrier family 35 member E3)
- SMARCAL1 (SNF2 related chromatin remodeling annealing helicase 1)
- SMYD5 (SMYD family member 5)
- SURF2 (surfeit 2)
- TBP (TATA-box binding protein)
- TCIRG1 (T cell immune regulator 1, ATPase H+ transporting V0 subunit a3)
- TFB2M (transcription factor B2, mitochondrial)
- TGFBR3 (transforming growth factor beta receptor 3)
- TGFBRAP1 (transforming growth factor beta receptor associated protein 1)
- TGIF2 (TGFB induced factor homeobox 2)
- THAP10 (THAP domain containing 10)
- TIPIN (TIMELESS interacting protein)
- TMEM168 (transmembrane protein 168)
- TMEM177 (transmembrane protein 177)
- TMEM184C (transmembrane protein 184C)
- TOP2B (DNA topoisomerase II beta)
- TRAF5 (TNF receptor associated factor 5)
- TRHDE (thyrotropin releasing hormone degrading enzyme)
- TRMT61B (tRNA methyltransferase 61B)
- TSEN2 (tRNA splicing endonuclease subunit 2)
- VPS39 (VPS39 subunit of HOPS complex)
- VPS54 (VPS54 subunit of GARP complex)
- WDCP (WD repeat and coiled coil containing)
- WDR3 (WD repeat domain 3)
- ZNF239 (zinc finger protein 239)
- ZNF443 (zinc finger protein 443)

Gene list: thioridazine-1905
